# Ywhae KO mouse GSE35366 sample 1616

Organism: Mus musculus
Source: Enrichr library Gene Perturbations from GEO
Set type: genes differentially expressed after knockdown, knockout, mutation or overexpression of the named gene
Resource: http://www.ncbi.nlm.nih.gov/geo/

Up-regulated or higher (259):
LOC676708, AI503316, Atxn2l, Dlx1as, Speer5-ps1, 4930517J16Rik, LOC552902, Sema4c, Plxna4, Pfkfb3, Ago2, GM20120, 0710001D07Rik, Hbb-b2, Cpa3, Zmat3, AA415038, Smarcc1, Plxna3, Echdc2, Gdpd3, Synrg, Sh2d4a, Bach2, Cacna1h,
4930505N22Rik, Dapk1, Spidr, Xpr1, Slc16a14, Pold2, Ptprt, Chdh, Ccdc70, Spen, Nol4l, LOC100504837, Adamts1, Zfp335, LOC100502705, Efcab6, C130081A10Rik, AU019157, Flt1, Kif21b, Gm10501, Isg15, Zhx2, Hk2, AI646383,
Sema4g, Bcr, Naalad2, Zfyve28, GM19651, A730054J21Rik, Slc9a5, Pold1, Ccdc24, AW493563, Smg1, D330022H12Rik, Lrrc20, Ano8, 1200016E24RIK, Kcnb1, Clip2, Kif20a, 4930419G24Rik, Pcdhb18, Triobp, Fnbp4, Kif26b, Ddit4, Scaf1,
Mex3d, Klk7, Lix1l, Depp1, Mbd6, AI314760, Clstn2, Edn1, Acad9, Cuedc1, Taf5, Bicra, 4833414E09Rik, Maff, Defb2, Birc2, Snord116, Fndc8, Zfc3h1, Celsr1, 6330412A17Rik, Pacs2, Casq1, 4833441D16Rik, Lypd3,
AW555355, Vezt, Gm4792, Xlr3b, Bend3, B230214O09Rik, C85445, D630030B22Rik, 9330177L23RIK, Gprc5b, 4833428L15Rik, Mettl28, 3100003M19Rik, Mapk11, Inppl1, Epha2, Dpysl5, Nos1, Fchsd1, Snord47, Ifi44, Gmip, 2410124H12Rik, 5930436O19Rik, St3gal3,
Tspan18, Tmem108, Tmem35b, Hunk, 9230104K21Rik, Sh2d5, Rara, Bbc3, Ier3, Npm3-ps1, 9630010G10Rik, Prr12, Cad, Cma1, 1500004A13Rik, Dgcr2, LOC100503146, Cep72, Dnase2b, Pou3f2, Homer1, 2410006H16Rik, Slc18a2, C78516, Nuak1,
Hspa1a, Tle2, Camk2n1, Icam2, Srrm2, 2310050P20Rik, Cacnb3, Zfp827, D630045J12Rik, Cacna1b, Akr1e1, Smagp, Fbxl19, Apc2, Snhg12, Haus8, Efnb1, Marchf4, Slc16a3, Irf2bp2, Mlxip, AY512938, Extl3, Rcor2, Rnu7,
Gprin2, Srrm3, Epb41l1, Pnliprp1, Mapk7, Zbed6, Cacna1c, Tmem94, Gdpd5, Inha, Decr2, 5430440L12Rik, 3110038A09Rik, Src, Stk32c, Cacna1g, Tmem181a, Rgn, Igsf9, Alas2, Ankrd37, Adamts7, 2310047D07Rik, Foxm1, B230219N05Rik,
A330076H08Rik, Kdm6b, Armcx6, Arrdc2, Nsg2, D11Ertd717e, Nfix, D630038D15Rik, Nlgn3, BC024139, Leng8, AL023051, E430024C06RIK, Ube2c, Acvr1, Csrnp1, Cic, Rian, C030007I01Rik, BC023969, Veph1, Baz1a, LOC100503214, Adm, Cd209c,
C030015D19Rik, Rbm45, Lsm11, Narf, AI426330, Tmem87a, Apold1, D3Ertd34e, Vash1, Hspa1b, Nckap5, Cntn2, Prr5, Lmnb1, P4ha1, Hddc3, Satb2, Lrrc75a, Tmsb15a, Srgap1, Mnmip1, Anks3, C920006O11Rik, Epop, Prkd1,
Airim, BC094435, Dubr, Sfxn1, Srrm4os, Ly6a, Zbtb12, Adat2, 2810405F15Rik

Down-regulated or lower (341):
Dstn, Actl7a, Mia, Dctn5, Flywch2, Liat1, Myo7a, Minar2, Sesn2, Gpr17, Ogn, Garin5a, Mdfic, Enkur, Timp4, 1700080G18Rik, Fbxo2, Chac2, Zfp658, Dnaaf19, Ccne2, Cldn10, AI661453, Cirbp, Pygm,
2900097C17RIK, Gsta4, Enpep, Fxyd1, C1qa, Slc10a3, Laptm4b, Fubp3, Cmc1, Gm3579, Sgk3, Neat1, Phgdh, Slc13a4, Zfp386, Hcrtr2, Wdr5b, Ovca2, Spp1, Mmp2, Gpr6, Pcolce2, Slc6a20a, Rsl1, 1700023H06Rik,
Afg2b, 2810049E08Rik, Aldh1a7, Svil, Abhd3, Ywhae, Zfp51, Hmgcs2, Kcne2, Mtm1, Slc36a1os, Cmpk2, 4833420G17Rik, Rps6, Slitrk4, Gal, Tie1, Vstm2a, Slc40a1, Hspb6, Tmem267, 2010315B03Rik, Arrdc3, 6720475J19Rik, Slco1c1,
Bdh2, Impact, Olfm4, Mat2b, Mxra8, Rgs2, Cntn4, Eea1, Abcb10, Gm6756, Sostdc1, Lypd6b, Cfap184, Bambi, Ly86, Itpka, Lrif1, Sgpp2, Dpy19l4, Mlf1, Cfap126, Tmem232, Kbtbd8, Gstm2, Zmynd10,
Lig4, Ccpg1, Zfp119a, Tyrobp, Riiad1, Efhc1, Cd68, Ide, Hes1, Gjb2, Shisa4, Ankdd1b, Hspb2, Fkbpl, Ca2, A930007D18Rik, Lrrc23, Sox18, Zfp518a, Tcf7l2, Fuom, Spa17, Cd59a, Zfp40, Mal2,
Arc, Serpinf1, Yipf4, Kcnip4, Mettl18, Sytl2, Cdh9, Tlr2, Gm12843, Rsph1, Bicc1, Resp18, Itih3, Trf, Cpap, Cep290, Ino80c, Folr1, Calml4, Clic6, Zfand1, Rnls, Aqp1, Lbp, Pih1d2,
Adss1, Ecrg4, LOC100505088, Baiap2l1, Coq7, Ppip5k2, Fbxo7, Gatm, Gm19935, Mt2, AI506816, Tmem255a, Gm7072, Gm2192, Slc10a4-ps, Slco1a4, Zfp960, Slc35g1, Cfap52, Efhd2, Vip, Morn5, Mlh1, Vstm4, Gabrg1,
Dnali1, Serping1, Timp1, Slc25a18, Lypd6, Ufsp1, Gm16489, Sulf1, Ddr2, Rbm48, Adgre1, Efemp1, Ano4, Serpina3n, Fgl1, Cbr3, Ca14, Trmt5, Kcnj13, Lcmt2, Zscan22, Kif9, Penk, Exosc9, Zkscan16,
Zfp870, Lhx8, Zfp472, B3galt1, Zfp229, Riok3, Pir, Hdhd3, 9530020O07Rik, Lrrcc1, Otx2, Ints12, Hnmt, Pygl, Fam43a, Inka1, Zfp58, Zfp65, Akr1c19, Gm9899, Phldb2, Ift70a1, Cabcoco1, Avp, Apoe,
Cntn6, Zfp811, Pla2g4b, Dmkn, 2610021A01Rik, Xlr4c, Mier3, Rgs4, Tekt1, Acyp2, Zfp810, Ampd3, Cxcl14, Bin3, 2900019E01Rik, Slc33a1, Ak7, Lamp5, 6720422M22Rik, Meig1, Zic4, Qrsl1, Dab2, Ca4, Psph,
Abca1, Ugt1a10, Pcdhb9, Tex19.2, Sftpb, Tekt2, Plekhb1, Afap1l2, 1700040G22Rik, Gm3893, Crh, Zfp719, Mt3, Mt1, Ppfia2, Qpct, Gipc3, Spmip6, Chchd10, Gm3892, Ctxn3, Ngly1, Pcolce, Ttr, Zfp712,
Kctd12b, Tm4sf5, Efr3a, Aplnr, Selenop, Npl, Mrc1, AW046287, Spin4, Deup1, LOC553090, Krcc1, Cnmd, Txnip, Ift70b, Ccl19, Fcrl2, Gm14288, Gpr22, P2ry13, Lipo1, Prr32, Ankrd49, Stard8, Pltp,
Zfp930, Thbd, Clu, Ptgds, Pierce1, Cidea, Ltk, Lamp2, Sycp3, Frem1, Cfap161, Gm14326, Zfp11, Cryab, Csgalnact2, Lztfl1, Olfml1, Gpr155, Mtmr7, Ugt8a, Cbr4, Foxn4, Syt4, Nap1l5, Dop1a,
Zic1, Cep43, Col4a5, Dkkl1, Tekt4, Agt, Mrgprf, Ankrd34b, Ccl21a, Zfp759, Prnd, Itpripl2, Dynlrb2, Fhit, Cbln4, Lyl1

Study: GSE35366
